Organism: Homo sapiens
Source: Harmonizome dataset NIBR DRUG-seq U2OS MoA Box Gene Expression Profiles
Set type: drug perturbation
Association: gene-drug perturbation associations by differential expression of gene following drug perturbation
Measurement: gene expression by RNA-seq

Increased expression (1):
- MBD3L5 (methyl-CpG binding domain protein 3 like 5)

Decreased expression (3):
- RPL11 (ribosomal protein L11)
- NFKBIA (NFKB inhibitor alpha)
- RBPJ (recombination signal binding protein for immunoglobulin kappa J region)

Gene list: BC-45-VY95_1uM
Dose=1uM, Hydroflumethiazide, Carbonic anhydrase inhibitor targeting CA5B (Novartis, 3647)
Link: https://pubchem.ncbi.nlm.nih.gov/compound/3647
